Organism: Homo sapiens
Source: Enrichr library LINCS L1000 Chem Pert
Set type: genes differentially expressed after treatment with a drug or compound
Resource: https://clue.io/

Up-regulated or higher (51):
CHRDL1, EP400, ASPN, NUP93, MAIP1, CLPX, NUP62, DENND1C, MYO10, DDX31, ASAP2, CDH3, ZNF287, GRWD1, RBM15B, UBQLN2, CD40, DSG2, CCDC92, DYRK1B, PRAF2, CBLL1, EDA, CCL25, BATF,
CYP2W1, ZNF862, GUF1, CNTN5, ERBB3, CYP2J2, HSD17B11, ADH5, PKP3, FBXL12, CIB2, KCNJ5, CLTA, CALU, ADAMTS7, BARX1, EDAR, ASRGL1, CIZ1, PWP1, SMC1A, SORBS3, JPT2, SOX11, NAXD,
CAPN10

Down-regulated or lower (57):
AJAP1, CTTN, KAT7, IGFBP1, ANGEL2, ST3GAL6, PRY, CLSTN1, HFE, ERN1, PMAIP1, CYLD, AP3S2, PIGB, EPHB1, ITGA10, CMA1, LINC01565, CNOT3, HBB, BAD, ITSN1, WASHC3, GUCY1A2, CENPC,
IL16, BCL7A, CDC14B, ITGB3, ARHGAP25, FNDC3A, ATP6V1D, NR2F6, CACNB1, NPBWR2, RAB27A, EML3, ENPP1, CHMP6, PYGL, CAP2, FLAD1, CNOT8, NR0B1, PMP22, BCLAF1, KHDRBS3, MELK, ATP9B, RARB,
HNRNPL, PNLIPRP2, NRG1, EPS8, NR0B2, ARL3, CAPN10

Gene set: CPC017 HEPG2 6H-rs 17053 hydrochloride-10.0
